# Catechol-40 mg/kg in Saline-Rat-Kidney-0.25d

Organism: Rattus norvegicus
Source: Enrichr library DrugMatrix
Set type: genes differentially expressed in rat or human cells and tissues after a compound
Resource: https://ntp.niehs.nih.gov/drugmatrix/

Up-regulated or higher (281):
Acaa2, Acsl4, Acsm2, Acy1, Adh1c, Adora3, Ak3, Alad, Alas2, Alpk3, Ammecr1l, Anp32e, Anpep, Apoe, Arf4, Arl15, Asxl1, Atp1b1, Atp5f1d, Atp6ap2, Atrnl1, Banf1, Baz1b, Bckdhb, Bkgd,
Btbd2, C13h1orf115, C1qbp, C1qc, C5h1orf210, Calm3, Capn15, Ccl6, Ccs, Cd63, Cd74, Cdc42, Cert1, Chd1l, Cib1, Cldn7, Cln6, Clp1, Cnpy3, Coa5, Copa, Copb2, Cops9, Copz1, Cpne3,
Cpt1a, Crym, Csde1, Cstb, Ctdsp1, Cubn, Cul3, Cxxc5, Cyb5a, Dapk1, Dars1, Dcxr, Ddc, Ddx27, Ddx6, Dgkg, Dio1, Dnaja2, Dnpep, Dpp7, Dpys, Dusp2, Efr3a, Entpd4, Ephx2,
Eps8, Esd, Ethe1, Etnk1, Exosc5, Faap24, Fam76a, Fam98a, Farsb, Fbxo9, Fbxw11, Fcf1, Fcho2, Fhl1, Fmo1, Fst, Gadd45gip1, Gal, Galnt11, Gars1, Gatm, Gda, Ggh, Glb1, Gldc,
Glod5, Glyatl2, Golga4, Golga7, Grhpr, Hadh, Hao2, Hcfc1r1, Herpud1, Hmga2, Hmgn1, Hnrnpm, Hoga1, Hp, Hrg, Hspa8, Ibsp, Icam2, Idh3g, Immt, Inhbe, Inmt, Ivns1abp, Jade1, Katnbl1,
Kcna2, Kgd4, Kiaa1191, Kifap3, Pnp, Kmt5c, Krt7, Kynu, Lage3, Larp4b, Lgals3bp, Lhpp, LOC100125365, LOC690109, Lrp2, Lrpap1, Lrpprc, Ltbp4, Lypla2, Manba, Marchf6, Med1, Mef2a, Mfn2, Mgat3,
Mgst1, Micos10, Mif, Mmp2, Mob4, Mpc1, Mpnd, Mrfap1, Mrpl16, Mrps16, Mrps5, Msl2, Mtarc2, Mtus1, Nap1l4, Nat8f3, Ndufs7, Nipsnap1, Nlgn2, Npc2, Nptxr, Nr2f2, Nsdhl, Odc1, Pabir1,
Palm2akap2, Pan3, Papss1, Pcbp1, Pck1, Pecr, Pgam1, Pkig, Pklr, Pkp4, Plbd2, Plcg1, Pld2, Plpbp, Plpp2, Plpp3, Plrg1, Pnpla2, Pola2, Popdc2, Ppp1cb, Ppp3ca, Ppp4r3a, Prlr, Prpsap2,
Prr14l, Psmc5, Psmd3, Ptdss1, Ptgds, Pxmp4, Pyroxd2, Rac1, Rarres2, Rere, RGD1564906, Rhbdf1, Rhot1, Rmnd5a, Rnasek, Rnf10, Rnf181, Rnf5, Rpl23, Rps11, Rps19, Rraga, Rrp7a, RT1-Da, Scn4a,
Scp2, Sdhb, Sec31a, Septin4, Sf3b2, Sft2d1, Skap2, Slc16a6, Slc17a5, Slc22a5, Slc25a10, Slc3a1, Slc4a4, Slc7a7, Slpi, Smad5, Snrpb, Snw1, Snx3, Sparc, Spats2, St3gal6, Stard7, Stt3b, Tacr1,
Taldo1, Tardbp, Timm13, Tnf, Tns1, Tollip, Tomm22, Tpp1, Trappc1, Trappc2, Trio, Tsen34, Tspan3, Tubb4b, Ube2z, Ubl3, Ugdh, Usp2, Usp5, Vdac2, Vegfa, Vps51, Vps72, Wbp2, Wdfy1,
Wfdc2, Xylb, Zfand6, Zfp469, Zfp746, Zwint

Down-regulated or lower (319):
Aadat, Acaa1b, Acadl, Acads, Acat1, Acss2, Acyp1, Adnp, Auh, Agxt2, Akr1a1, Akr7a3, Amacr, Anapc11, Anapc2, Ankrd13c, Anxa1, Anxa5, Apcs, Apeh, Arl6, Arl6ip5, Aspa, Atp5f1a, Atp5f1c,
Atp5mc1, Atp5mc2, Atp5mc3, Atp5mf, Atp5pb, Atp5po, Atp6v0e2, Axin1, Babam2, Bach1, Bet1, Bmal1, Bola1, Brk1, Btg2, C10h17orf58, C1h11orf58, Calm2, Calml4, Cbs, Ccn2, Cct2, Cdc50a, Cdipt, Cebpd,
Ces1c, Cfl1, Chpt1, Churc1, Cisd1, Cisd3, Clta, Cltrn, Cmbl, Cnn3, Comt, Cox19, Cox5a, Cox7b, Cr1l, Crat, Crb3, Crem, Cryab, Cth, Ctnnbl1, Ctsh, Cwc27, Cycs, Cyp2e1,
Defb1, Depp1, Dnajc15, Dnajc9, Dohh, Dstn, Dus1l, Echdc2, Eci3, Eef1b2, Eef1g, Egf, Eif2s2, Eif4a1, Eif4e, Eif5, Eif5b-ps1, Epb41l5, Etfb, Fah, Fahd2a, Fbp1, Fgfr2, Fmc1, Fmo3,
Fth1, Furin, Fxyd2, G6pc1, Gamt, Gc, Gchfr, Gclc, Gclm, Gdi2, Glul, Gnb1, Gng13, Gnpnat1, Gpx3, Gsta2, Gstm1, Gsta3, Gstp1, Gstt3, H1f0, Haao, Hdip1, HIST1H4B, Hmgb1, Hnmt,
Hp1bp3, Hpgd, Hpn, Hsbp1, Hsd17b10, Hspa5, Hspe1, Hypk, Id2, Ifrd1, Igfbp3, Igfbp5, Ipmk, Isoc2b, Itm2c, Jtb, Jun, Kank1, Khk, Krcc1, Lactb2, Lamtor2, Ldhd, LOC103690178, LOC302085,
Ltap1, Lyz2, Marf1, Mat2b, Mdh2, Me1, Mmp14, Mrpl11, Mrpl18, Mrpl27, Mrpl28, Mrpl43, Mrpl53, Mrps23, Mxd4, Myh9, Naxe, Ndel1, Ndfip1, Ndrg1, Ndufa3, Ndufb10, Ndufb7, Ndufb8, Ndufs2,
Ndufv2, Nedd8, Nek7, Nfe2l2, Nme2, Nrep, Nudt4, Osgin1, Pacc1, Pah, Park7, Pbld1, Pdcd2, Pdcd6ip, Pdia3, Pdzk1ip1, Pgap6, Plac8, Pnrc1, Ppfia4, Ppp1r1a, Prdx1, Prdx2, Prodh2, Psat1,
Psma5, Psmb4, Psmc2, Psph, Pts, R3hcc1, Rab11a, Rab17, Rab29, Rack1, Ran, Ranbp1, Rbbp7, Rbp1, Rdh16, Retreg1, RGD1561181, RGD1563521, RGD1565157, Rhoc, Rida, Rnaset2, Rnf7, Rpl10, Rpl10a,
Rpl12, Rpl29, Rpl32, Rpl35a, Rpl39, Rpl6, Rps10, Rps15, Rps17, Rps20, Rps3a, Rps6, Rps8, Rpsa, Rragd, Rrp1, S100a16, S100a4, Sdcbp, Sdhd, Sec11a, Selenof, Selenoh, Selenop, Selenow,
Serpinh1, Sert1, Setd3, Shmt2, Skic8, Slc16a1, Slc22a12, Slc25a3, Slc25a4, Slc27a2, Slc29a3, Slc7a12, Smim7, Snrpel1, Sod1, Sod2, Son, Sostdc1, Spp1, Spp2, Srp72, Srsf5, Stard10, Stip1, Stk38,
Stmn1, Sult1c2a, Swi5, Tbca, Tbce, Tceal9, Tff3, Tgm2, Tgoln2, Thap12, Tmed2, Tmed9, Tmem14c, Tmem150a, Tmem256, Tmem50a, Tmlhe, Tor1b, Tpcn1, Tprkb, Tpt1, Trim35, Tsc22d1, Tsku, Tst,
Txn1, Txndc12, Ugp2, UGT1A6, Umod, Uqcc2, Uqcrc2, Uqcrh, Urod, Use1, Vmp1, Vrk3, Washc3, Wdr18, Wsb2, Ybx1, Zfp36, Zfp36l1
